Gene set: BRD-K94390040_-666_MCF7_6.0_h_10.0_um
Species: Homo sapiens
Database: Harmonizome dataset LINCS L1000 CMAP Signatures of Differentially Expressed Genes for Small Molecules
Set type: small molecule perturbation
Association: gene-small molecule associations by differential expression of gene following small molecule perturbation
Measurement: gene expression by L1000 assay

Increased expression (37):
- 1060P11.3
- AKR1C3 (aldo-keto reductase family 1 member C3)
- AMIGO2 (adhesion molecule with Ig like domain 2)
- CA12 (carbonic anhydrase 12)
- CALML3 (calmodulin like 3)
- CD24 (CD24 molecule)
- CYP1B1 (cytochrome P450 family 1 subfamily B member 1)
- CYP51A1 (cytochrome P450 family 51 subfamily A member 1)
- DDIT4 (DNA damage inducible transcript 4)
- DHCR24 (24-dehydrocholesterol reductase)
- DSP (desmoplakin)
- DUSP4 (dual specificity phosphatase 4)
- FADS1 (fatty acid desaturase 1)
- FDFT1 (farnesyl-diphosphate farnesyltransferase 1)
- FDPS (farnesyl diphosphate synthase)
- HMGCR (3-hydroxy-3-methylglutaryl-CoA reductase)
- HMGCS1 (3-hydroxy-3-methylglutaryl-CoA synthase 1)
- HOOK2 (hook microtubule tethering protein 2)
- IDI1 (isopentenyl-diphosphate delta isomerase 1)
- IGKV4-1 (immunoglobulin kappa variable 4-1)
- INSIG1 (insulin induced gene 1)
- KRT14 (keratin 14)
- KRT16 (keratin 16)
- KRT6B (keratin 6B)
- LDLR (low density lipoprotein receptor)
- MSMO1 (methylsterol monooxygenase 1)
- MTMR11 (myotubularin related protein 11)
- MYOF (myoferlin)
- PLPP3 (phospholipid phosphatase 3)
- RBM47 (RNA binding motif protein 47)
- RIN2 (Ras and Rab interactor 2)
- SCD (stearoyl-CoA desaturase)
- SLC2A6 (solute carrier family 2 member 6)
- SPRR1A (small proline rich protein 1A)
- SQLE (squalene epoxidase)
- SRRM2 (serine/arginine repetitive matrix 2)
- THBS1 (thrombospondin 1)

Decreased expression (19):
- ASS1 (argininosuccinate synthase 1)
- CCDC86 (coiled-coil domain containing 86)
- CD99 (CD99 molecule (Xg blood group))
- CEBPA (CCAAT enhancer binding protein alpha)
- CP (ceruloplasmin)
- EGFL6 (EGF like domain multiple 6)
- FABP5 (fatty acid binding protein 5)
- GNAS (GNAS complex locus)
- H2AX (H2A.X variant histone)
- HLA-DQA1 (major histocompatibility complex, class II, DQ alpha 1)
- ID1 (inhibitor of DNA binding 1)
- KRT7 (keratin 7)
- PEG10 (paternally expressed 10)
- PRKACB (protein kinase cAMP-activated catalytic subunit beta)
- PRPF4 (pre-mRNA splicing tri-snRNP complex factor PRPF4)
- RAD23B (RAD23 nucleotide excision repair protein B)
- RALGDS (ral guanine nucleotide dissociation stimulator)
- TFPI2 (tissue factor pathway inhibitor 2)
- VDAC1 (voltage dependent anion channel 1)
